Organism: Homo sapiens
Source: Enrichr library Gene Perturbations from GEO
Set type: genes differentially expressed after knockdown, knockout, mutation or overexpression of the named gene
Resource: http://www.ncbi.nlm.nih.gov/geo/

Up-regulated or higher (251):
ABCF1, ABCG1, ACKR3, ACSL3, ACTB, ACTG1, ADAR, ADD3, AKAP12, ALCAM, ANXA2, ANXA5, ARRB1, ATF4, ATP1B1, B2M, B4GALT5, BASP1, BHLHE40, BIRC2, BIRC3, BMP2, BMX, CAB39, CAV1,
CBR3, CCL2, CCL20, CD47, CD63, CD69, CDKN1A, CDV3, CFLAR, CISD1, CKAP4, CLDN5, CLEC1A, CNDP2, COL4A1, COL4A2, COLGALT1, COTL1, CREB3, CSF1, CSF2, CSF2RB, CSTB, CX3CL1, CXCL1,
CXCL2, CXCL3, CXCL8, CYB5R3, DDX39B, DNAJA1, DRAM1, EEF1G, EEF2, EFNA1, EHD1, EIF1, ETS2, F2RL1, F3, FABP4, FABP5, FBN1, FNDC3B, FOSL1, FSTL1, FTH1, FTH1P5, FZD6, GABARAPL2,
GARS1, GBP1, GNB1, GOLPH3L, GRINA, H3-3B, HBEGF, HDGF, HERPUD1, HLA-A, HLA-B, HLA-C, HLA-E, HSP90AB1, HSPA5, HYOU1, ICAM1, IER3, IER5, IFNGR1, IFNGR2, IL15RA, IL18R1, IL32, IL33R,
IL4R, IL7R, INHBA, IRF1, ITGAV, JAG1, JUNB, LAMC1, LAMC2, LGALS1, LOC100505584, LOXL2, LRRC32, LRRC59, LTB, MAFF, MAP2K1, MAPK6, MCAM, MCTP1, MGLL, MMP10, MT1E, MT1G, MT1H,
MT1HL1, MT1X, MT2A, NAV2, NBPF10, NBPF14, NBPF15, NECAP2, NFKB1, NFKBIA, NFKBIE, NNMT, NRIP1, NUAK2, ODC1, OPTN, P4HB, PABPC1, PALM2AKAP2, PARP12, PDE4B, PDLIM1, PFKFB3, PIEZO1, PLA2G4C,
PLAU, PLK2, PMAIP1, PODXL, PPA1, PPIA, PRCP, PRDX1, PRKD2, PSMA6, PSME2, PTGS2, PTPRK, PTX3, PXDN, RAB13, RAC1, RAI14, RANGAP1, RAP1B, RASIP1, RELA, RELB, RGS3, RHOB,
RIPK2, RIPOR1, RLIM, RND1, RNF19B, RPL13A, RPL19, RPL23A, RPL3, RPL39, RPL41, RPN2, RPS19, RPS29, RPS3, RPS6KA2, SAMD4A, SAT1, SDC4, SDCBP, SELE, SELENOT, SERPINB2, SERPINE1, SGK1,
SH3BP5, SH3TC1, SLC12A2, SLC12A7, SLC25A3, SLC25A32, SLC2A6, SLC7A2, SMAD3, SOD2, SPHK1, SQOR, SQSTM1, SSH1, ST6GAL1, STAT6, TAGLN2, TANK, TAP1, TAPBP, TGFBR2, TMBIM6, TNFAIP1, TNFAIP2, TNFAIP3,
TNFRSF10B, TNFRSF1A, TNFRSF21, TNFSF10, TNIP1, TNIP2, TPM1, TRAF1, TRIB1, TRIM22, TRIM37, TUBA1B, TUBA1C, TUBB, UBC, UBD, UBE2Z, UGCG, UVRAG, VCAM1, VIM, VWF, WARS1, WASF2, YPEL5,
ZFAND5

Down-regulated or lower (349):
PSMD10, LYPD1, NRP1, CHCHD2, NOX4, CBFB, NUAK1, MTUS1, TOMM7, ANXA1, RPS11, EMCN, BMP4, MATR3, NUCKS1, H3P6, MAT2A, ITGA5, CKAP2, GBE1, LAMB1, FNBP1L, MKNK2, MGP, RPSA,
DDX5, SLC29A1, UQCR11, CAPZA2, ARPC3, GCLM, SRSF3, STRAP, U2AF1, RPS17, ELK3, MCM6, FTL, ADSS2, CDK2AP1, ACADM, SEM1, SLC38A2, PSMA1, MMRN2, RPL12, ITPRID2, RPL36A, GTF2IP1, C11orf58,
MIF, TSPAN13, KCTD12, UBA52, HMGN1, GIMAP6, H2AZ1, PRKAR2B, COX6C, CALCRL, BCL10, SNRPE, STEAP1, GJA1, PFN2, CCN2, OAZ1, AHNAK2, INPP1, EPAS1, JAG2, RGS4, UQCRH, F2R, COX7B,
COMMD8, MALL, RPS2, RPS8, CTNNB1, NR2F2, RPL23, ADGRG6, COX6A1, SNRPD2, RPL10, NACA, CALR, SOD1, EGFL7, ARF6, CDKN1B, RRM2, BZW1, CDC42SE1, DKK1, RBX1, HNRNPA2B1, LOC100507328, GTF2A2,
PSMB4, GNG10, RPL38, PCNA, LIMS1, STOM, TM9SF3, ICAM2, ARPC5, TRMT5, AMOTL2, PHACTR2, APP, EMP1, SRP9, SH3BP4, DNAJB4, IARS1, RPS15A, TRA2B, RPL35, RPS27L, RPS9, HMGA2, RPL37,
ALDH1A1, RPS27A, TSPYL4, KRT18, FOLR1, CD55, ATP5F1E, MXRA7, FN1, NACA4P, PNMA1, RPS26, TSC22D1, RPL24, TRAM2, RPL22, PPP1CC, UQCRB, TMEM123, SEC14L1, MARCKSL1, HYAL2, FHL2, ENG, RAP1A,
NUDT4, TMA7, SKP1, RPS6, CLEC2B, MTCH2, MYL12B, RPS25, RPL17, LAPTM4A, RPS27, ECI2, DENR, TMED2, BEX3, TXNRD2, CAVIN1, RPL37A, EIF3L, TM9SF2, CTSC, CD99, UBL5, SNRK, CNIH1,
DEK, SLC20A1, TSPYL1, IFI16, CCND3, CSNK1A1, SRGN, RBMX, MICAL2, MBNL1, BLOC1S5, NEK7, GNG12, IGFBP4, ATP5PF, MMP2, UGP2, RPL14, HMGA1, TYMS, RPL13AP6, ARHGAP29, PALMD, ZC3H4, RPLP1,
PROCR, SNRPD3, TMSB10, SLIRP, RPL21, LIPG, HSD17B12, HNRNPA1, ENAH, RPS7, HNRNPA1P10, CTBP1, HMGB1, CKS2, XPO1, PRKAR1A, RPL10A, ADM, LTBP2, PFDN5, ARL5A, NDUFC1, HSPE1, CD9, PIK3C2A,
RPL26, ITGA6, ATP5ME, MIR1244-3, NME1, GNG11, MAP1B, LYPLA1, EIF3E, NPTN, WSB2, RPL7, RGS5, HSPD1, NDUFC2, ADAM9, APEX1, YWHAE, HMGN3, TMSB4X, RPS20, ARL6IP1, SET, RPS23, CAPZA1,
ATP5MC3, ARHGDIB, PPP4R1, NUCLEOLIN, UQCRQ, HNRNPA3, SH2B3, DAB2, SNRPF, PFN1, ADGRL4, PRNP, FLNA, ARMCX6, PCNP, TM4SF1, TKT, COX7C, SLC25A24, TSPAN14, SERBP1, GALNT1, HNRNPH1, RPS4X, RCN1,
ATP1B3, LBR, PPP3CA, TFRC, COA3, ITGAE, PXDC1, RPL27A, UBE2S, SRP14, COXFA4, GMFB, LOC728825, IGF2BP3, FAU, RND3, WWTR1, CD164, AXL, MRPL15, GLO1, HSPB1, EDN1, CBX3, MMRN1,
EEF1B2, UBE2E3, TPM4, TCEA1, NPM1, HNRNPK, OSBPL9, MRPL24, PRKACB, NDUFB4, SRSF9, RPL6, SUMO2, SERPINB9, ID1, ERH, SRPX, AASDHPPT, SPCS1, RPL9, SNRPG, DYNLL1, EFEMP1, PTMAP5, RHOA,
NDUFAB1, PLS3, DNTTIP2, PRDX6, EIF4A2, NFIB, CALM2, TOMM6, RPS3A, SPARC, IFITM2, COX8A, CIRBP, S100A10, YBX1, RPLP0, LDB2, REXO2, LDHB, MCM2, HNRNPR, THBS1, SNCA, RPL18

Gene set: TNF OE human GSE2639 sample 1801
Study: GSE2639
